ZNF518B
Homo sapiens, CM4AI KOLF21J CRISPRi Gene Perturbation Atlas, Harmonizome

Up-regulated genes (241):
ABCA8, ABRA, ACACA, ACE2, ACP7, ADAM7, ADAMTS18, ADGRD1, ADGRE3, ALDH1A3, ANKRD7, ANO3, ANTXRL, APOC4, ARHGAP36, ARR3, ART1, ASB10, ASCL3, ASCL5, ATP13A5, ATP2C1, ATP5MGL, AWAT1, AZGP1,
BBOF1, BPIFB4, BTBD16, BTBD18, C13orf46, C1QTNF9B, C22orf31, C3AR1, C8orf48, C9orf152, CACNA1S, CASP5, CBFB, CBLIF, CCDC102A, CCDC38, CD52, CDCP2, CDSN, CEACAM3, CHIT1, CIB4, CLDN16, CLEC18A, CLEC5A,
CLIC3, CLIC5, COX4I2, COX8C, CRB2, CTXN2, CXCL16, DMRT2, DPAGT1, DUSP8, DYNAP, EFCAB3, EPM2AIP1, ERMN, EVPLL, FAM153A, FAM9B, FRK, GAL3ST2, GDF6, GFRAL, GJB3, GJC2, GLP2R, GLT8D1,
GNAZ, GNLY, GOLGA6B, GOLGA8J, GPD1, GZMK, HACD2, HBZ, HEATR9, HES7, HGD, HIVEP1, HLA-DQB2, HMGCLL1, HS3ST6, HSPB9, HTR1B, HTR2A, IFFO2, IFNE, IL33, IL36G, IQCC, IRF5, IRX1,
KCNN3, KISS1, LAMB4, LANCL2, LAX1, LENEP, LEPR, LGALS3, LHFPL3, LHFPL7, LHX2, LILRB2, LOC124903317, LOC124903372, LONRF1, LRCOL1, LRIT3, LRRC10B, LRRC3, LRRN4CL, LY86, LZIC, MAGEA10, MAGEC3, MAL2,
MAS1, MBD3L3, MGST2, MLN, MMRN2, MNX1, MORN4, MRM1, MRPL9, MRPS17, MS4A4E, MTNR1A, MTRFR, MYL4, MYLK4, NCF1, NDST4, NFILZ, NGLY1, NHLH1, NKAPL, NPIPA7, NPSR1, NR1I3, NUTM2A,
NYAP2, OPALIN, OR2A25, OR2AJ1, OR51L1, OR6C68, OSR1, OTOGL, OTOR, PARP3, PAX7, PCDHA8, PGA5, PGC, PLA2G4E, PLA2G5, PNLIPRP3, PODN, PRRX1, PRTN3, PSCA, PTCRA, PTGS1, PTPRB, PTTG2,
RAB7B, RBMS3, REELD1, RGPD4, RGS11, RNASE11, RSF1, S100A1, S100A14, S100G, SAMM50, SCIMP, SHISA8, SIGLEC11, SIN3B, SIRPB2, SLC17A3, SLC22A9, SLC39A6, SLC44A2, SLC6A13, SMIM31, SMIM38, SNPH, SP100,
SPAG6, SPDYE6, SPI1, SPON2, SPP2, SRGN, SRSF5, ST6GALNAC2, ST7, STAG2, STRA6, SULT1A4, SYT5, TAS2R13, TBC1D28, TEX53, TMA7B, TMEM100, TMEM132D, TMEM217, TMEM238L, TMIGD1, TMPPE, TMPRSS12, TNFRSF13B,
TREML2, TRPC7, TRPM7, TTC16, TTLL4, UGT8, UMOD, UPK3A, VCAM1, VPS8, ZFP57, ZNF346, ZNF541, ZNF600, ZP1, ZSCAN26
